Organism: Homo sapiens
Source: Enrichr library LINCS L1000 Chem Pert
Set type: genes differentially expressed after treatment with a drug or compound
Resource: https://clue.io/

Up-regulated or higher (30):
- ADH5 (alcohol dehydrogenase 5 (class III), chi polypeptide)
- ALG12 (ALG12 alpha-1,6-mannosyltransferase)
- AOX1 (aldehyde oxidase 1)
- APOE (apolipoprotein E)
- BCL7C (BAF chromatin remodeling complex subunit BCL7C)
- CDHR1 (cadherin related family member 1)
- CEP104 (centrosomal protein 104)
- COL19A1 (collagen type XIX alpha 1 chain)
- DAPK1 (death associated protein kinase 1)
- DPM3 (dolichyl-phosphate mannosyltransferase subunit 3, regulatory)
- DUSP22 (dual specificity phosphatase 22)
- DYSF (dysferlin)
- EDNRB (endothelin receptor type B)
- EIF1AX (eukaryotic translation initiation factor 1A X-linked)
- ENDOU (endonuclease, poly(U) specific)
- ETV2 (ETS variant transcription factor 2)
- FAM234B (family with sequence similarity 234 member B)
- FBXO9 (F-box protein 9)
- GHR (growth hormone receptor)
- GOLGA1 (golgin A1)
- ITFG2 (integrin alpha FG-GAP repeat containing 2)
- ITGAE (integrin subunit alpha E)
- MAPKBP1 (mitogen-activated protein kinase binding protein 1)
- PNP (purine nucleoside phosphorylase)
- PRB1 (proline rich protein BstNI subfamily 1)
- PROS1 (protein S)
- PTK2B (protein tyrosine kinase 2 beta)
- SOX11 (SRY-box transcription factor 11)
- TAF1A (TATA-box binding protein associated factor, RNA polymerase I subunit A)
- USP14 (ubiquitin specific peptidase 14)

Down-regulated or lower (29):
- ALOX12 (arachidonate 12-lipoxygenase, 12S type)
- ANKHD1 (ankyrin repeat and KH domain containing 1)
- ANKLE2 (ankyrin repeat and LEM domain containing 2)
- ARL1 (ARF like GTPase 1)
- BCAR3 (BCAR3 adaptor protein, NSP family member)
- CDC16 (cell division cycle 16)
- CHEK1 (checkpoint kinase 1)
- CLDN11 (claudin 11)
- CNOT4 (CCR4-NOT transcription complex subunit 4)
- COX5B (cytochrome c oxidase subunit 5B)
- DAPK3 (death associated protein kinase 3)
- DCAKD (dephospho-CoA kinase domain containing)
- FANCI (FA complementation group I)
- FOLH1 (folate hydrolase 1)
- FXYD3 (FXYD domain containing ion transport regulator 3)
- GABRG2 (gamma-aminobutyric acid type A receptor subunit gamma2)
- GLI2 (GLI family zinc finger 2)
- GPX7 (glutathione peroxidase 7)
- GRK3 (G protein-coupled receptor kinase 3)
- GUCY1A2 (guanylate cyclase 1 soluble subunit alpha 2)
- IKBKE (inhibitor of nuclear factor kappa B kinase subunit epsilon)
- IL22RA1 (interleukin 22 receptor subunit alpha 1)
- MAP2K7 (mitogen-activated protein kinase kinase 7)
- NRIP3 (nuclear receptor interacting protein 3)
- RRN3 (RNA polymerase I transcription factor RRN3)
- SLC27A3 (solute carrier family 27 member 3)
- STAT5B (signal transducer and activator of transcription 5B)
- TASOR (transcription activation suppressor)
- TRAM2 (translocation associated membrane protein 2)

Set: CPC006 MCF7 24H-hki-272-10.0
